Organism: Homo sapiens
Source: Harmonizome dataset NIBR DRUG-seq U2OS MoA Box Gene Expression Profiles
Set type: drug perturbation
Association: gene-drug perturbation associations by differential expression of gene following drug perturbation
Measurement: gene expression by RNA-seq

Increased expression (12):
ANKK1 APRT FBXW5 BUD31 POP5 BAG6 PPDPF TNNI3 RPS14 LMNA MLF2 NAA10

Decreased expression (6):
RNF34, MPLKIP, CREB5, DNPEP, ATP5PF, TSPAN3

Gene set: AF-42-MP86_0.1uM
Dose=0.1uM, N-(4-{5-[(cyclopropylcarbonyl)amino]-1H-benzimidazol-2-yl}phenyl)cyclopropanecarboxamide (Novartis, 2994523)
Link: https://pubchem.ncbi.nlm.nih.gov/compound/2994523
